CPC020 VCAP 24H-BRD-K75308990-10.0
Homo sapiens, Enrichr library LINCS L1000 Chem Pert

Set type: genes differentially expressed after treatment with a drug or compound
Resource: https://clue.io/

Up-regulated or higher (68):
- GPLD1 (glycosylphosphatidylinositol specific phospholipase D1)
- ATP5MJ (ATP synthase membrane subunit j)
- RPA1 (replication protein A1)
- CD47 (CD47 molecule)
- LHX1 (LIM homeobox 1)
- TM4SF1 (transmembrane 4 L six family member 1)
- CDH18 (cadherin 18)
- MTCL1 (microtubule crosslinking factor 1)
- REEP4 (receptor accessory protein 4)
- ARAP2 (ArfGAP with RhoGAP domain, ankyrin repeat and PH domain 2)
- GPATCH3 (G-patch domain containing 3)
- TFDP1 (transcription factor Dp-1)
- AGXT (alanine--glyoxylate aminotransferase)
- PPIA (peptidylprolyl isomerase A)
- HROB (homologous recombination factor with OB-fold)
- LYRM1 (LYR motif containing 1)
- CD84 (CD84 molecule)
- PKLR (pyruvate kinase L/R)
- ZNF821 (zinc finger protein 821)
- CHD3 (chromodomain helicase DNA binding protein 3)
- COL4A6 (collagen type IV alpha 6 chain)
- SGF29 (SAGA complex associated factor 29)
- ARHGDIB (Rho GDP dissociation inhibitor beta)
- PSME2 (proteasome activator subunit 2)
- STAT5B (signal transducer and activator of transcription 5B)
- C2CD2 (C2 calcium dependent domain containing 2)
- LDB3 (LIM domain binding 3)
- APAF1 (apoptotic peptidase activating factor 1)
- NCR3 (natural cytotoxicity triggering receptor 3)
- ASB1 (ankyrin repeat and SOCS box containing 1)
- ACSBG1 (acyl-CoA synthetase bubblegum family member 1)
- NPEPL1 (aminopeptidase like 1)
- MIIP (migration and invasion inhibitory protein)
- CENPA (centromere protein A)
- DLEC1 (DLEC1 cilia and flagella associated protein)
- TSKU (tsukushi, small leucine rich proteoglycan)
- ELK4 (ETS transcription factor ELK4)
- NBR1 (NBR1 autophagy cargo receptor)
- GPR25 (G protein-coupled receptor 25)
- ELMO1 (engulfment and cell motility 1)
- CLDN9 (claudin 9)
- ANKRD27 (ankyrin repeat domain 27)
- CIC (capicua transcriptional repressor)
- CDKL5 (cyclin dependent kinase like 5)
- COL5A1 (collagen type V alpha 1 chain)
- PRUNE1 (prune exopolyphosphatase 1)
- GTF2A1 (general transcription factor IIA subunit 1)
- DAXX (death domain associated protein)
- FERMT2 (FERM domain containing kindlin 2)
- RPN1 (ribophorin I)
- CHIC2 (cysteine rich hydrophobic domain 2)
- GUCA2B (guanylate cyclase activator 2B)
- DENR (density regulated re-initiation and release factor)
- VPS26C (VPS26 endosomal protein sorting factor C)
- C1orf54 (chromosome 1 open reading frame 54)
- DSP (desmoplakin)
- MIS18A (MIS18 kinetochore protein A)
- COPS7B (COP9 signalosome subunit 7B)
- PPFIBP2 (PPFIB scaffold protein 2)
- ACOT13 (acyl-CoA thioesterase 13)
- MEIS3P1 (Meis homeobox 3 pseudogene 1)
- MAP2K2 (mitogen-activated protein kinase kinase 2)
- GNL3L (G protein nucleolar 3 like)
- FAM234B (family with sequence similarity 234 member B)
- FUBP1 (far upstream element binding protein 1)
- SOX11 (SRY-box transcription factor 11)
- MTMR7 (myotubularin related protein 7)
- CTRB2 (chymotrypsinogen B2)

Down-regulated or lower (26):
- KRT31 (keratin 31)
- CALM1 (calmodulin 1)
- ALMS1 (ALMS1 centrosome and basal body associated protein)
- DEXI (Dexi homolog)
- CMAS (cytidine monophosphate N-acetylneuraminic acid synthetase)
- ATP2B4 (ATPase plasma membrane Ca2+ transporting 4)
- ATP6V1E1 (ATPase H+ transporting V1 subunit E1)
- ZXDB (zinc finger X-linked duplicated B)
- ZWINT (ZW10 interacting kinetochore protein)
- C6orf62 (chromosome 6 open reading frame 62)
- CALHM2 (calcium homeostasis modulator family member 2)
- B3GALT1 (beta-1,3-galactosyltransferase 1)
- FOXG1 (forkhead box G1)
- CTNND1 (catenin delta 1)
- STK38 (serine/threonine kinase 38)
- CTNNA1 (catenin alpha 1)
- EMC8 (ER membrane protein complex subunit 8)
- ANAPC5 (anaphase promoting complex subunit 5)
- HSPG2 (heparan sulfate proteoglycan 2)
- HSPA1A (heat shock protein family A (Hsp70) member 1A)
- PIK3C3 (phosphatidylinositol 3-kinase catalytic subunit type 3)
- NPM1 (nucleophosmin 1)
- CD44 (CD44 molecule (IN blood group))
- NR3C1 (nuclear receptor subfamily 3 group C member 1)
- CRB1 (crumbs cell polarity complex component 1)
- AGTR1 (angiotensin II receptor type 1)
